Set: AC-74-ZA35_10uM
Species: Homo sapiens
Database: Harmonizome dataset NIBR DRUG-seq U2OS MoA Box Gene Expression Profiles
Description: Dose=10uM, Golgicide A, Golgi-Specific Brefeldin A-Resistance Guanine Nucleotide Exchange Factor 1 (GBF1) Inhibitors targeting GBF1 (Novartis, 25113626)
Link: https://pubchem.ncbi.nlm.nih.gov/compound/25113626
Set type: drug perturbation
Association: gene-drug perturbation associations by differential expression of gene following drug perturbation
Measurement: gene expression by RNA-seq

Increased expression (1298):
ATP6V0B, SPRR2B, SDF2L1, P4HB, SPRR2A, SELENOM, CREB3L4, CIB1, SLC3A2, EIF4EBP1, SPRR2D, YIF1A, C12orf57, SQSTM1, CDK2AP2, SERP1, MAF1, SEC13, UPP1, ZNHIT1, EIF1, HERPUD1, TMEM208, ATG101, TRIB3,
SSR4, RABAC1, RPS5, CD63, MYDGF, MED10, KDELR2, RPLP2, TXNL4B, TPT1, EIF3K, YKT6, ZNRD2, ATF4, SCYL1, RPS18, C1orf122, EBNA1BP2, RPL18, SHMT2, HSPA5, CSNK2B, MAP1LC3B, SEC61A1, LAMTOR5,
DERL1, RPL13A, TRMT112, DDIT3, UBXN1, EIF3G, A1BG, SERF2, SLC52A2, DNTTIP1, EEF1D, UROD, RNF181, FAU, HM13, SPSB3, CEBPB, TMEM205, RPS11, PPIB, DYRK4, NELFE, JMJD6, AUP1, KLHDC7B,
BLVRB, MPC1, RPL18A, RPL19, NUPR1, CIAO2B, ARFGAP1, IL1A, MAX, GUK1, NOP53, RPL15, RPS19BP1, TMX2, BUD31, MRPL55, PSMC4, SURF4, RPL37, SELENOK, CNPY2, NXT1, RNASEK, SNU13, DDOST,
LONP1, EDF1, FTH1, SCAMP3, UBC, OLAH, NPRL2, SEC61B, ZNF593, COX14, SEC61G, HAX1, RACK1, RPLP1, FTL, MLEC, MT1X, ALKBH7, LRRC59, SCAF1, RPL4, MANF, HDAC5, CHPF, SLC1A5,
RRP12, IFT20, AKR1A1, EEF1AKMT4, GPX4, RPL26, RPL8, NAT9, PIM3, RPLP0, COPE, TAF13, LCMT1, HLA-B, MRPL13, NUBP2, SSR2, RPS16, CYB561D2, KRT10, RPS13, SUPT5H, C19orf81, TOM1, COPA,
PHB2, MOGS, RPL27A, CRELD2, PRDX5, PES1, UBA52, TMED3, YIPF3, SURF1, RPL28, PFDN2, RPN1, YIPF2, EIF3L, MDH2, RPL3, PSMG3, RER1, ARF4, SUPT4H1, EMD, FOSB, EIF3H, SELENOS,
RPS19, BEX2, CHAC1, COX6A1, DDX49, SRMS, POLR3D, TRMU, WDR45, BCKDHA, EIF3F, SFTPA2, TMED2, AMPD2, GDF15, MLF2, HYOU1, PRAF2, SF3B6, CTHRC1, SYVN1, YIF1B, SUN3, PPP1R15A, MAP1LC3B2,
SAT2, YIPF5, PIH1D1, HSPA6, CALU, NDUFB9, GABARAP, PYCR1, LARP6, RPL34, EXOSC1, CALR, MATN1, CHCHD2, CDC37, EEF1A1, DMAP1, PSMD13, IMP4, PQBP1, RTCB, ZNF598, RXRB, RPL10A, KDELR3,
SLC31A1, AURKAIP1, SND1, BAG6, SLC35F6, SDHAF1, POLE3, P3H1, OCIAD1, ASS1, OSCAR, SWI5, JTB, TNFAIP8L2-SCNM1, NHP2, MCFD2, COASY, MTMR14, GTF2F1, STX5, RPS21, UBE2M, PRELID1, EXOSC5, LAMP1,
FGF21, NANS, USP36, HSP90B1, PPIE, WDR46, FARSA, ALKBH5, ERGIC3, WDR13, LMF2, NT5DC2, ZFPL1, RPS27, MXD4, SLC35B1, LIN37, HSPA9, DNAJC12, SYS1, RSL24D1, MOGAT1, COX7A2L, RPL23, RPS9,
WDR74, EMG1, TMEM147, PMM1, C11orf24, YME1L1, TMBIM6, RPL31, POLR2C, SLC25A6, ZFAND2A, TIMM44, SSR3, PPP1R11, RPL9, TIMM17B, DXO, UFM1, TRUB2, RPS4X, RPL27, CYSTM1, AP5Z1, PSMB6, OSER1,
DCAF7, TMEM198, PSMB7, LSM7, PDIA4, CANX, AP3D1, PFDN5, NABP2, FAM177A1, NDEL1, PLPP5, DDIT4, TMUB2, RPL29, SF3A3, POFUT2, ICAM3, LTAP1, RNF5, RPN2, GCAT, GOSR2, ELP5, GOLGA2,
TNFRSF10B, FKBP2, LEPROTL1, EIF3D, DRC4, ATG13, TMCO1, KCNK6, ELOVL5, PI4K2A, LSR, MRPL37, MAFF, SIVA1, MYCT1, ESRP1, APMAP, MRPL46, GPANK1, CYCS, MAGED2, EMC4, EIF3I, ISOC2, EMILIN2,
ZSWIM8, NACA, ATP6V1E1, WBP2, CXXC1, RPS15A, SRRT, RTRAF, CUTA, DCUN1D5, SRPRB, HDDC3, OS9, ETV5, RPS8, ATAD3A, NFKBIL1, DAPK3, ERVK3-1, CORO7-PAM16, ARFIP2, LAMA1, ISCU, PTRH2, SEC24D,
FKBP14, GLRX, YRDC, ALDH18A1, ASB1, RPS27A, TSSC4, SAR1A, PPP1R16A, BLCAP, E2F4, MMP3, YPEL4, PSMD8, ENKD1, ARL2BP, PSMB1, SF3B5, SEZ6L2, SRP54, TIMP1, RPS3, GORASP2, MRPL52, NME1-NME2,
RPS17, PSMB2, P3H4, CARD19, TPRG1L, EXOSC4, GHITM, SEC16A, DNLZ, PEX16, MAFG, SAMM50, PIGBOS1, OSBPL2, RAB5IF, AAMP, STX4, IGBP1, ALG3, NOC4L, PRDX4, NOL7, SNRPC, NFKB2, RPL14,
SGCG, PTH2, RPL38, PSMA5, RPL30, TMEM214, ATP6V0D1, GLG1, MED27, STYXL1, TMEM101, NBDY, SPX, COX4I1, UBXN6, GET4, TOMM20, NFKBIB, NDUFA6, SLC35E1, EDC3, IER3IP1, MVB12A, CASP4, EIF2B2,
SCN3B, KLC4, ADIPOR1, ECI1, XBP1, NKIRAS2, COX19, METTL26, RPL41, RPS7, BUD23, SNF8, FTSJ1, M6PR, ATP6AP1, CRELD1, GOLGB1, PPP2R5B, APBA3, CEP95, SLC25A38, GRN, GTPBP2, ZCCHC17, INHBE,
WDR45B, ATF6, NDUFS7, WDR54, PELO, PHKG2, GOLT1A, B3GNT5, HEXA, TMEM41B, PSMB3, SAP18, RSL1D1, RPL6, SERINC3, TIMMDC1, RPS3A, PIGH, TRAF1, TPD52L2, RPL36, WIPI1, NMRK1, ATAD3B, SLPI,
SLC39A3, GPT2, UBB, RPS2, SLX1B, SLC39A14, LCN2, RPL12, RPL35A, UBALD2, ORMDL3, NCDN, WIPI2, NPM3, NUDT22, MAP3K13, PTGES3L-AARSD1, FBXL13, VSIG2, SLC10A3, SIRT2, PCMT1, UFD1, ODF2, NAPSA,
RPL5, NUCB2, HDLBP, ISG20, NDUFV1, CCNB1IP1, TOMM5, MRPL21, RCN3, LETMD1, SRSF8, EMC3, SAFB2, SLC35C1, EIF3M, ATP5F1D, FKBP9, GPR107, PNO1, MED8, CCDC174, SRP68, SLC35A2, DNPEP, TMEM40,
ADAMTS17, DPH2, GPR108, NOMO2, ATP6V1G1, CCT6A, TIMM23, NOLC1, CLPP, GNS, TULP3, TMEM258, RPS6, NR4A3, C8orf33, KRT18, PIP4P1, SPCS1, EEF1B2, EIF2B4, COMMD5, NHSL2, DEDD2, CHCHD6, ZDHHC24,
MSTO1, ATP6V0C, ZNF90, TIMM10B, INPP5K, BEST1, RBM42, SPNS1, CEBPG, ANKRD11, DNAJC10, TXNDC11, ZFAND3, PSMD9, CXCL8, TOMM40, DRG2, ORMDL1, DNAJB9, LURAP1L, TMED10, OCEL1, PCID2, GET3, GMPPA,
APH1A, ERLEC1, DPH7, ATF3, TOR1B, DNAJC4, KDELR1, INSIG2, UBIAD1, NDUFB10, DHX40, KLHDC2, PINLYP, TOX4, PSMC3, CDK7, TERT, MDH1, PRKAR2A, DPAGT1, ERP29, BET1L, GOLT1B, SMIM14, SLC25A26,
PLEKHF1, MCRIP2, NDUFS8, MIA3, ABHD16A, RBKS, RELA, KRT15, TMEM59, TUSC2, RGL2, WHR1, UQCRQ, SPRED2, DPP9, SEC31A, UTP11, JMY, COXFA4, SPATA2, SARAF, RPL22, TMEM259, HYKK, ATP6V1D,
TBC1D10A, METTL17, CTSD, MBD1, EIF3B, COQ8A, PDCD1, NME2, NRBP1, SUCLG1, BCL10, DHX38, STAT2, RRP9, ZMYND10, DPCD, BRF2, SCAND1, SLC41A2, ATG3, VEGFA, BCAT1, SLC25A22, PDIA3, UBE2B,
SULT1A4, MCTS1, C1QL2, HYAL3, NECAB2, NFIL3, ABCD4, HBP1, PRKAB1, HGS, CYB561, VEPH1, ISG20L2, ZNF664, ATG4B, BAG1, KLF2, OSBP, RPS23, FAM229A, ISG15, DHRS3, SSR1, SESN2, SRPRA,
GOLGA3, QTRT1, SEC24A, MRNIP, PSMC2, NR1H2, SLC25A39, FAM3A, CCNI, NBEAL1, EHD4, NDUFB11, RPS12, BEX4, FAM174C, ZNF740, SEC11C, MFF, NDUFV3, SLC38A10, ZNF622, ZNF787, CLCN7, RCN1, TMEM184C,
SHC1, RPS25, NLRP5, COG5, RAMACL, AFTPH, ZNF263, MINDY2, TMEM223, TOR1AIP2, TFIP11, SERPINB8, MOCOS, TXNDC5, SPCS3, NAGK, RNF114, AIMP2, TMEM14C, NGF, RPS28, C2CD2L, MBOAT7, PDIA6, EIF2S3,
NDUFAB1, RFNG, ARG2, PGM3, DNAJB11, ALG2, PPM1K, PAM16, RPSA, HCLS1, ANAPC5, TMEM248, RUVBL2, LZTFL1, GOLPH3L, RNMT, MOB2, REEP5, MIMS1, IFT43, DAD1, THEM6, RELB, ATP5F1B, SLC39A9,
DRC2, DSE, OSTC, TRMT61A, CSAG3, SEPHS2, LRRC75A, PLIN2, RNF145, TBL2, RNASE1, DDX17, ATP5MC1, LYRM4, HMOX1, ACRBP, SIKE1, LMAN2, COQ10B, TSPAN13, CLCN3, RAB7A, ELP2, MAPKAPK2, DCAF13,
BSDC1, NADK2, NDUFAF2, SLC30A5, TOLLIP, B4GALT3, DNAJC3, INSC, AK2, NDUFA11, TRMT2A, DCDC2C, YPEL3, KCNH8, CHMP1B, ARHGEF19, MAGOHB, PCNP, TRPT1, TEX261, PRMT5, COQ4, INTS10, GPRC5C, PREB,
AAK1, ANG, SLC39A7, SLC1A4, TMEM39A, GFPT1, ACO2, MPG, DCP1A, RBCK1, VLDLR, SYNGR2, COQ6, PDE4DIP, MAGI1, RPS24, BNIP3L, GSTO1, RAB24, HOOK2, ARF1, BEX5, SDF4, MICOS13, DELE1,
ZNF875, C6orf62, ARHGEF2, PTP4A2, ARIH2, IGF2R, TXNIP, NSUN4, CCNDBP1, COPB1, YTHDF1, MT2A, SIAH2, KLF16, NKAP, ARMCX1, MAGEH1, DDA1, NOL6, COX5A, CALCOCO2, PRELID3B, NOP10, CYLD, CLTA,
ZPR1, TCP1, PEG3, ENDOV, BTN3A3, LOX, TP53RK, KLHDC10, DNAJC19, IL23A, RMDN3, SERTAD3, ZFPM1, NUB1, TPRA1, BLZF1, SDC4, KIF9, OVCA2, SRP72, COQ9, RAB2A, VAMP2, FAM8A1, MRPS22,
CMPK1, PTX3, FXR2, GDAP1L1, MRPL41, CPSF1, EEF1AKMT3, SCAMP2, FBXO16, TMED9, CALCOCO1, DNAL1, EPOR, WDR83OS, RTF2, GATAD1, HACL2, JMJD4, FLAD1, CTDSP1, MCEE, TM4SF19, RNF40, ERCC1, ATP5MC2,
COPZ2, UBE2Z, FUT1, PLA2G4C, NPDC1, EME2, UTP14A, CSRP1, MARCO, MRPL18, TBC1D17, AVPI1, GSDMB, UBFD1, SLC38A1, CRIPT, PITPNM1, SNX22, TRAPPC6A, PABPC1L, ZNF133, RPL37A, BFAR, FOXRED1, DYNLL2,
DPM2, TERF2IP, MBTPS1, TMEM9B, SLC17A5, MRPS15, MIB2, PHLDB3, COX5B, NSMCE1, PER1, PSPN, ANKZF1, TM9SF2, TNFRSF1A, DESI2, YIPF6, TRAM1, WASF2, SPTY2D1, UQCR11, RAB39B, RPS6KB2, LY6G5C, STC2,
SLC7A11, IFT52, NCBP2AS2, EIF1AD, SMDT1, XPNPEP3, DCTN5, SEC22A, MOK, PCK2, TBC1D25, TMEM63C, TFG, SIX5, LRRC41, ASPHD1, FKBP10, FRG2C, CDR2L, KLF15, PPOX, LPCAT1, PICK1, VPS33A, MAGEA12,
ESRRA, RPS10, KCTD5, CCDC6, DDX56, EGFR, SUPT6H, FAM50A, RILPL2, TPMT, SYP, BET1, SRFBP1, TRAPPC4, GNL3, DNAH10, ATG12, UAP1L1, GALR2, MFSD2A, TFPT, GAR1, ANKRD42, GZF1, ZNF581,
SERPINF2, NUDT21, NUS1, RNF113A, UBALD1, NSA2, WDR24, ZFP41, DNAJC7, FAM156B, TRIM27, C6orf89, EEF1G, DUSP11, CDK11A, ATG2A, RPAIN, ZNF791, SMIM10L1, XPNPEP1, FMC1-LUC7L2, LGALS3BP, ARL5B, NSMAF, MRPL58,
DCAF11, GOLGA8B, DDB1, OTUD5, SUGT1, SP140L, ZDHHC4, SOX8, OXNAD1, ADAM17, SUCO, COPS9, CTNNBL1, TAF7L, TP53BP1, MLKL, POMP, SDE2, GK, STK40, CSF2RA, DDRGK1, RPA3, ARFGAP3, LRRC47,
SSBP1, DUSP9, MRPS23, FAM91A1, SEL1L, STX16, RDH12, PRSS27, GALK2, MAP3K11, ROBO4, UBE2D2, RPL35, DGUOK, CLCN6, MIURF, SART1, SAR1B, PARP6, DDX27, THOC3, YDJC, TM9SF3, FKBPL, MRPS2,
CDK5RAP3, UQCRH, PHF20L1, BCAP31, SNAP25, TMEM263, BIVM-ERCC5, CNIH1, SLC6A9, POM121, RRBP1, DLK2, CRLS1, GPR176, NUFIP2, DNAL4, WDR43, GLTP, SH3GL1, CHKA, EGFL7, PELP1, SAMD4B, STK16, UQCRC2,
METTL23, POLR3E, BIN3, SLC25A32, CNOT2, GPR137, GADD45GIP1, TIMM17A, HLA-A, ZNF707, MAPT, DDX18, MSRA, G6PC3, CATSPER1, GOSR1, MKS1, HCCS, CNRIP1, ABCG1, SNAPC2, SF1, CLINT1, TMEM167B, SLC38A12,
POLR1D, ARHGAP1, RPS29, TGFA, KCTD20, CBX4, NECAP1, MED31, POLR2K, CREB5, TFRC, TMEM14B, APOL2, SF3B2, METTL22, PDXDC1, NDUFA10, ARPC3, INTS4, SLC19A2, HOXA5, CEBPD, SLC39A13, MYADM, SLC30A7,
NPM1, FICD, CYB5R1, COBLL1, FIS1, B4GALT7, IP6K1, TSPYL2, UTP6, TMF1, RAPGEF3, TCF19, RPL36A-HNRNPH2, KRABD4, ISCA1, METTL4, ANKS3, ZNF331, OGFOD1, STARD3NL, ATP6V1C1, SLC50A1, CCNO, ATP5ME, MRPL20,
GOLGA1, TMEM242, ARHGAP27, TEPSIN, RNF167, NOB1, CTU2, POMT2, DPM1, SH3GLB1, ARL16, EN2, LYPLA2, YPEL5, TRAPPC3, PLK3, ZER1, COMT, ALG5, CLUH, MNT, RNF7, MRPS10, SCFD2, VAMP4,
BAG3, MON1B, FAF2, DDX43, SYF2, TNNC1, PLEKHB2, PPT2, MFSD1, SP140, EMC6, TJAP1, TBC1D15, CTNS, SLAMF7, MFN1, BTG1, IFNGR1, WDR19, RLF, PREPL, RNF13, GPS2, CDH15, RSU1,
SERPINH1, PTGES2, DNHD1, EVI5, PDGFRL, AP4B1, PHF5A, ING4, TMEM62, MED6, TIMM50, CPEB4, PUF60, HLA-C, COPG1, NAA10, DERL2, TARBP2, PSENEN, MMUT, RBM8A, SUPT7L, EFL1, GSK3A, URM1,
RBM19, TERF2, PI4KB, DYM, CKB, ERP44, IFT27, MED15, RBM15, NFKB1, CTBS, TCAF2, THAP5, SLC25A28, ATP8B2, CHMP2B, SLC67A1, SEC23B, NUCB1, PCDH8, SLC52A1, RPP14, FBXL15

Decreased expression (1835):
ID1, TPM1, DHRS2, TAGLN, HSPB1, JPT1, PMEPA1, TMSB4X, KRT81, S100A2, CRYAB, SERPINE1, ACTG1, MARCKSL1, S100A10, CCDC85B, THY1, PDLIM7, TGM2, RRM2, MYEOV, TUBB, AP1M2, HCFC1R1, CPA4,
TAGLN2, ANXA2, MYH9, COTL1, STMN1, NME4, KRT75, PDLIM1, TUBB4B, TPI1, CENPM, NEK6, KRT80, REXO2, GSN, LMNA, CALB2, GPC1, CNN3, EDN2, POLR2L, FHOD1, FSTL1, CAV1, ATOX1,
PRAME, PDLIM4, PRDX1, KRT8, MYL9, TUBB6, RBP1, PAFAH1B3, GADD45B, CMTM3, PCLAF, SELENOW, CAVIN1, CARHSP1, POTEF, CCND1, CBX2, CD151, MYBL2, CISD3, PCLO, TXNRD2, BMP4, SCARA3, PLEKHG3,
CENPX, DDAH2, LOXL4, COL1A1, GAMT, PPDPF, C5orf46, NF2, MFAP2, MDK, SPARC, UBE2C, MPRIP, AP2M1, LOXL1, LAMTOR4, TUBA3C, CLU, GINS2, ID3, HAPLN1, CCDC9B, SYNGR1, JPT2, SLC2A4RG,
NPPC, EZR, SLC29A1, C1QTNF2, TK1, GLS2, FXYD6-FXYD2, ZDHHC12, NTHL1, ARL4C, MMP24, ANXA8L1, MISP, FHL2, LDHA, SYNPO, GSTM4, CTSC, NDN, TMSB10, CNN1, PIF1, GAS6, HAPLN3, AK5,
LAYN, RAB15, ROGDI, CAPN2, TOP2A, PRXL2B, EEF1A2, ACOT7, TPST2, AHNAK, CXCL14, SSC4D, UCP2, EFHD2, CRIP2, PLPP4, CTXN1, TRIP6, TUBB2B, MCM3, TIMP2, TUBG1, MYL6, GAS2L1, C19orf33,
GLIPR2, MTHFD1, MCM5, TNNT1, NME3, SH3D19, PLPP2, TUBA1B, DIPK1B, NES, CENPF, SMAD3, RHOBTB3, CALM1, PLK1, CSDC2, SDC1, KREMEN2, LRRC20, CCDC102A, LPCAT3, AHNAK2, MAPK12, CD70, PKM,
TGFBI, KRTAP2-3, QPRT, CD81, CSE1L, NDUFAF8, DCBLD1, TMEM106C, TIPE1, TMEM160, SMIM29, VOPP1, KRT17, DCXR, NREP, SNRNP25, NCS1, KIF3C, PACSIN3, CDKN3, PDXK, CAMK1, HSPA8, NAXE, PDLIM2,
NNMT, YWHAH, SOX4, BOP1, TUBA1A, TMEM37, CDCA3, PFDN1, CNFN, KCNN4, CLDN4, GPRC5A, TFDP1, CPNE2, FKBP4, HDGF, NAT14, CYTH3, PLCB3, MVP, LYPD1, SPTAN1, CD320, KANK2, MRPL14,
LAMA5, FDXR, CDCA4, MRPS25, NOTCH3, TMEM14A, SMARCA4, HNRNPAB, ARHGEF39, COL16A1, SOAT2, PCBP4, ADD1, L1CAM, TENT5B, CCNE1, DPP3, LFNG, TEAD4, CALM2, ERG28, OLFML3, PARD6G, CCDC80, TIMP3,
DDB2, BIRC5, COL4A2, SIRPA, SH3BGRL3, AMIGO2, FLNA, METRNL, TINAGL1, PDZD2, EPHB2, BCL7C, DCTPP1, PTMA, RPS6KA1, TLE5, ACTN4, INHBA, SCD, CTDSPL, PEBP1, MELK, ASF1B, ANAPC11, C1QL1,
YWHAQ, SLC25A1, POLR3K, HES6, MKI67, AKR7A2, CCDC3, CCN2, ARHGEF40, XPO1, GPNMB, PLOD1, MIMS2, TYMS, SIPA1, VPS72, AURKB, TMEM97, PLK2, C1orf198, ENC1, CMTM7, NOP56, KIF20A, TBCD,
RAP2B, RIPOR1, FDFT1, NXN, NDRG3, MRGBP, SNX21, IGFBP5, HSD17B4, TUBB2A, IGFBP6, CLPTM1L, MMP2, ENO1, E2F1, WDR1, SLC12A7, CDA, GAPDH, PAQR4, PIANP, PHLDB1, FSCN1, TEDC2, SNTA1,
LMBR1, TMSB15B, SRSF2, IER5, PSRC1, JPH3, UBTF, PPP2R5D, STEAP3, ADGRE5, TNNI3, SEPTIN8, TMEM98, AMPH, GLI2, KNSTRN, NCAPD2, HRAS, HACD3, ANXA10, SNN, SUMO2, LASP1, MIIP, UQCC2,
EI24, MXRA8, HDGFL2, LAPTM4B, ZNF395, ZWINT, PROCR, B4GALNT1, MINDY4, FN3KRP, AKIP1, RAB34, CCNF, GALNT17, CCT7, TBC1D1, F2R, DNPH1, HYAL2, LMCD1, DEF8, CYB5A, NEURL1B, RAN, FUS,
CARD10, PHF19, CREB3L1, ZNF185, UNC119, SERTAD4, NIN, SLC25A10, EZHIP, BRI3BP, BCAR1, FRMD6, RAB7B, RASA4B, VIM, FLNB, BCAS4, WFS1, GSTK1, PTOV1, SLC29A4, UBL4A, ST3GAL2, PRRC2B, ACKR3,
CTSB, FRMD5, MBOAT2, TUBA4A, FKBP1B, TGM1, GM2A, PPP1R13L, PIKFYVE, TCF7L1, SDC2, TSPAN17, UGP2, DEPP1, FOXS1, TTF2, SALL2, IL18, ZBED11, SNX5, PALM, CD59, EVL, ADNP, IRS1,
SDK1, TPGS2, FSD1, NEFL, CSTB, TNNT2, MXD3, LTBP3, DPYSL3, ANP32A, SMTN, PPP1CC, TIAM2, POLR2E, APRT, FBXO2, EPS8L2, MICALL2, ALDH3A2, LIMS2, FOXM1, FAM171A1, CDC42EP3, MCM7, MEX3A,
KLHDC8B, ASIC1, ADGRB2, SLC25A37, S100A4, PRR11, FOXD1, DBNL, CYTL1, COPS6, MRPL12, PIMREG, PLAT, PLIN3, DLGAP5, ZNF467, TGFB2, NELFCD, EPHB6, COMMD4, ADAMTS12, ADA, FJX1, NT5C, SLC33A2,
C22orf39, TRIM28, FIBCD1, TOMM34, BUB1B, TRNP1, FLOT2, SPATA33, TACC3, TP53I3, TP53I11, CCDC85C, SEPTIN3, SOD1, IGF1R, CDC20, SPTB, DHCR7, ADGRG1, GSDMD, DBN1, CDCA2, TRIM58, MYH10, TSEN54,
POLR1A, ARL6IP1, WNT11, FASN, KLK6, EML3, NUP62, FAM20C, IGSF9, IMPA2, PLCD3, TLN2, ZMYM3, FANCA, FGF1, POLA2, ANXA11, EPB41L2, CDCA8, PODXL, HNRNPA2B1, BCL3, FSTL3, ABHD11, ACLY,
CALD1, DYNLL1, CENPV, RUNX1, TUBA1C, DYSF, AXL, POP7, MUC1, SEMA7A, SPAG5, ASRGL1, ANAPC15, ITGAE, KCNMA1, OAZ1, SLC25A23, RASSF7, ANP32B, SOX9, TKT, PRAG1, TROAP, SACK1H, MRPL30,
CCDC28B, LBHD1, YWHAE, SNRNP70, CLMB, FBXO44, ADCY8, DENND10, GALNT2, ZYX, RRP36, MCM6, WNT5B, ITPKA, HAGHL, KPNA2, PFKM, LPCAT4, MICAL2, RHOC, PITX1, DECR2, TPM2, IER3, BMPR2,
CNPY4, SMARCB1, SRPX, RHOG, RPUSD3, NFIB, LRRN1, HSP90AB1, TEF, SH3BP4, CRTC3, CDK2AP1, PLEKHO1, BAIAP2, OSBPL10, MOV10, PLEKHG2, GIPC1, SPATS2, FOSL2, MCM4, PER3, EBPL, CXXC5, PNMA1,
PGRMC1, ABI3, SF3B3, ITGA3, NOTCH2NLC, ARL2, TNS1, CALM3, EIF4E2, FUOM, IGFBP4, CBX1, HR, DBI, MN1, DNAJC5, ZNF580, NSD2, SAE1, RCOR3, GLO1, MPZL1, RBMX, TGFB1, CNN2,
SDC3, COL4A1, PKN3, DNMT1, ST6GALNAC6, MICA, LINC02762, CCDC24, PFKP, CKAP5, RBM14-RBM4, WNT6, BATF3, CPA5, FZD2, MSI2, MRPL57, CCDC167, ZNF346, PGF, CAMK2G, USP22, MAP4, ADAM19, PTPRF,
PSMD2, ARPC1A, IRAK1, SMAD6, CSK, POLD2, NONO, ITGA5, PALLD, WWC3, SLC4A11, TNS3, TM4SF1, RNASEH2C, DYNLRB1, BCKDK, NT5C3B, PTTG1, RHOB, TMEM177, NISCH, UNC13D, KDM1A, TEAD2, BMP1,
LYPD6, SEPTIN5, ARID1A, CCNB2, UHRF1, ILF3, TYRO3, CHAF1B, LIMK1, RPP25L, COL6A1, SUN2, SEC14L2, SACK1D, SEPTIN11, PROSER2, TRIM47, HOXC11, HSP90AA1, BEX3, HOMER2, CENPA, HJURP, NDST1, HS6ST1,
ARSI, PCSK7, GNPTAB, RANGAP1, THOC6, SLC44A2, EDARADD, HRCT1, PTK7, HOMER3, MOB3B, PFN2, ATP5MC3, ANO2, DHCR24, GTSE1, MFAP5, BMP5, PTPRA, RARRES2, PPP1CA, EPHB3, DCPS, ARVCF, BIK,
HRNR, RFLNB, UQCC3, SCRIB, TRIO, RAB3B, RPS27L, CARM1, CAPN1, CSNK1E, GXYLT2, ATP5F1E, ERBB2, NCAPG, SSBP4, LSM2, PCIF1, GJD3, MANBA, SH3PXD2A, MAPKAPK3, RNF8, SELENOH, DDX54, SIGMAR1,
MYL2, MAB21L4, SPEG, COA3, KIAA0930, KIF23, SKA2, KCNJ3, CLIC1, GPR162, PSPC1, SERF1A, PXDN, ARHGEF26, MTG1, VSIG10, IQSEC1, SMAD7, DDR1, SHMT1, TTL, TPM4, RAB31, FOXF2, MCRIP1,
PLCE1, TPX2, CA12, PIP4K2B, TRIP10, EEPD1, SOX12, CLIC3, CAMK2N1, NCAM1, BOK, TSPAN4, BID, AOPEP, MYORG, PTMS, WSB2, RCAN3, MT1E, EFNA1, MLLT11, PGP, ITGB5, BRAT1, ITSN1,
ACAA1, UBE2E3, KIF4A, CTPS1, UNKL, EPDR1, GPC4, UBA1, SZRD1, ALDH1B1, CDC25B, ALDH3B1, ENAH, INSIG1, ACAA2, PXMP2, ERBIN, PPM1M, MAP7D1, KAZN, SPC25, COA4, ESPL1, MAP4K4, UPF3A,
SFXN3, KLHL36, BAG2, SAC3D1, CS, ELAVL1, NCAPH2, TIMM8B, NPPB, VASN, PCOLCE, SMARCC2, GALK1, DAAM2, UBAP2L, PODNL1, AGTRAP, THRA, ACACA, NADK, GNB1, IFFO2, SH3BP5, PKMYT1, GPRIN1,
APBB1, RIMS3, LCTL, NIPSNAP1, CCNB1, C6orf15, MAPRE1, TRIOBP, PINK1, MMACHC, TMEM158, SAMD1, SUPT16H, CDK6, TSPO, FOLR2, RUNX2, IL10RB, LY6E, JUP, CBX5, LSM4, CBFB, SYT17, MSANTD3,
TAX1BP3, FADS2, ADD3, MAPK9, STARD8, LRP3, MPND, TNFSF9, LUZP1, MSMO1, SGCB, TRAPPC1, NDUFB2, KIF18B, GLIS2, METAP1, DNAJB1, GINS4, ADORA1, PARVB, EPB41L1, ZNF207, TMEM132A, GNPDA1, RIPOR2,
PLAUR, ST6GALNAC5, APOBEC3C, RHNO1, NUCKS1, GPR39, CEP78, PIK3R3, XRCC6, HTR1D, AMOTL1, C1orf53, PARVG, GTF3C5, PRRX2, PKN1, EXTL3, CDKN2D, HMCES, TCP11L1, CCNA2, MAZ, NMT2, DHRS11, PTP4A3,
PHETA1, TACR1, ESYT1, NINJ1, ELFN2, FUCA2, CROT, HOXB3, WNT5A, MICOS10, IGFBP7, SCHIP1, S100A6, DNAJA1, GP6, CTSL, CADM4, CDAN1, DPYSL5, CCM2, TRIM3, NECTIN2, PLEKHJ1, ZC3H7B, C12orf75,
NPLOC4, CGB8, B4GALNT4, RBFOX2, CLTB, SORD, ELFN1, TCOF1, RARA, CLSTN1, KCNMB4, HDAC1, CHD1L, ZNRF1, YPEL1, TMEM271, LRFN4, UBE2L6, ITGB4, HMGCS1, SSBP3, HNRNPC, RUSC1, HSPB2, VAMP1,
FAM111A, ATF7IP, PIDD1, B4GALT5, CPNE1, TBC1D2, NRM, SMG9, STMN3, USB1, CEP85, ALDH4A1, LRRC75B, CDC25C, P3H3, ZMIZ1, STARD4, PPP3CA, KHK, UBXN2A, IP6K2, KNOP1, MAPK8IP1, STAT3, NCOR2,
MAP3K20, CSKMT, TMEM25, COL18A1, DMKN, VANGL1, SEPHS1, RPS6KA4, COG4, NENF, PON2, SFXN5, CBX3, ANKRD9, SPC24, ECE1, POMT1, TTLL12, SUN1, MEA1, DUSP14, OXLD1, RASSF4, EVA1A, KLHDC4,
PDK2, CDC42EP4, GRHPR, SNAPIN, NR2F2, FAM222B, SNUPN, C11orf71, RTN4R, STMP1, SEMA3F, SLC12A9, GNAZ, ARRB1, CYBC1, KTN1, ARRB2, SLC7A8, KCNH3, SELENON, CAPRIN1, NAGA, SPATA20, ANLN, KIF2C,
PRC1, NANOS3, PRDX2, ANKRD39, MCC, FAAP20, CEP250, POMZP3, ASMTL, ENHO, ACTN1, PHGDH, FADD, CTNNBIP1, TCFL5, GJB3, S100A9, CCDC74B, ANXA6, OAZ2, DOCK2, AKR1B1, TAC4, GTF3A, SEMA4B,
HDAC7, GPX1, OSBPL5, LZTS1, SPATS2L, ANAPC7, WWOX, ERV3-1, SNRPG, ABLIM1, STRA6, TMEM92, USP39, TRMT5, SSH3, SEPTIN9, TMEM201, FOXRED2, NACC2, TMEM54, HBEGF, BNC2, DCTN1, MAF, ICMT,
TUFT1, DMAC2L, SPATC1L, S100A11, CLIC4, RBMS1, BIN1, KRT7, LRIG1, JADE2, CDC42EP2, PPIA, MXRA7, TKFC, CGB3, FUNDC2, IL11RA, CDC123, PRKRIP1, AP1G2, TTYH3, FGD1, ZBTB45, FNDC10, PGAM4,
FARP1, LMO1, EFEMP1, METRN, IGFBPL1, TBC1D9B, PKIB, CDH24, MTSS2, KIAA1671, CD99, ENO3, SPRYD4, TENM2, CMBL, LMNB1, PLXNB1, IFITM2, CTSV, SUV39H1, SEC14L1, CD9, DNAJC8, HOXB13, GAREM2,
SPACA6, PLXNB2, CKAP2L, JADE1, TUBGCP4, FOXO6, LSM14A, ZNF827, SYNGR3, C6orf136, ABCC3, TUBB4A, NUMA1, CYB5R3, MGAT5B, MAST2, CRMP1, VDAC2, EIF4EBP2, MRFAP1, RBFA, E2F2, ELOVL1, KHDRBS1, DVL2,
STUB1, HMGN2, MRPS5, IFNGR2, ZSCAN2, CORO2A, NEIL2, SERGEF, ALDH7A1, ATN1, IQSEC2, CKLF, LSM6, CTNNA1, TMPRSS4, EMID1, SUGP2, SRSF3, FANCD2, SFR1, MOB1A, SARDH, CACNB3, DTL, NASP,
AKAP12, HDHD5, LZTS2, ARID1B, EIF2AK2, SEMA4C, DDX60L, SPHK1, MTA3, RASL10B, TRAK1, CCT5, POLE, SERBP1, OGDHL, APEH, STK25, TMEM255A, EDN1, DCBLD2, ACYP1, UNC119B, FKBP3, PRICKLE2, NOL4L,
CITED2, WWC1, RITA1, YWHAZ, PBK, UACA, FBXO17, PDPN, HERC6, GNB5, HNRNPA0, ACOD1, MAPK3, IPO9, TGFB1I1, KRT14, XRCC3, FTSJ3, BACE2, CTTN, PDGFRB, SVIP, RGS12, ANKRD2, NRGN,
SSH1, TP73, APLP1, TOR4A, C8orf58, ERFE, AK1, LGMN, MPHOSPH6, UBAC1, VCP, RIN1, PALM3, TRAF7, MAT2A, PCYOX1, PTPN14, BABAM2, WDR76, TOR3A, S100A3, ANXA3, FAM171A2, RAMP2, COL8A1,
SMAD2, SHISA9, ESCO2, SYTL2, DNAJC9, CDK2, NUDT2, SEPTIN6, PSME3, KATNAL1, PSD3, ACO1, SPINDOC, SLC29A2, MMP23B, AFG3L2, MTHFD2L, STOML1, CHAMP1, ZFYVE21, LMNB2, RNF24, EHMT1, GEMIN6, HPS4,
NUDT1, CDIP1, RBM38, LCK, CHD4, SERTAD1, CCBE1, ADGRD1, PRKDC, GINS1, NCK2, EIF4G2, QSER1, MYRF, TMEM222, TTYH1, HMGB3, SYNC, KCTD17, TCEA2, PLCXD1, CHURC1-FNTB, MRPS7, CKLF-CMTM1, RAB11FIP1,
CRLF1, RIOX1, BAIAP2L1, HIP1, MEAK7, RAB11FIP4, TMBIM1, GUCD1, IGSF3, HDAC11, DYNLT1, CCL26, EHBP1L1, KIRREL3, MAP3K7CL, LANCL1, NPC2, FUT8, DGKZ, DUSP15, MUSK, RRP1B, ERCC6L, ACTR1A, RBM3,
CAPNS1, BCL2L11, SYDE1, NOVA2, POLD1, EFTUD2, PRKD2, TMEM109, LDLRAD4, GDF11, CIZ1, RRAS, ECI2, SOX18, RHOBTB1, GTF2H5, PPP2R2C, ACSF2, RNASE12, SFRP1, MED16, PHLDA1, SUGCT, SC5D, MSL1,
NCOA3, ATAD5, SACS, DPYSL4, SEMA6B, CDT1, ST3GAL5, ARHGAP29, PLXND1, PLEC, PTN, GRK6, PHACTR4, CASKIN2, ABHD14A, EXOSC2, GATD1, GPS1, TRIP13, SAFB, IFNAR2, FBLN1, PTK2, RMI2, SLC2A6,
IMMP2L, TCF7L2, TMEM256, ZNF281, USP13, FAT1, TBCB, SNX12, AP1S1, BMP7, ABI2, SETMAR, CCT4, ZNF32, TLN1, ZNF608, BEAN1, S100PBP, DIRAS1, WDR5, LRRC57, DEGS1, SUFU, PNKP, RECK,
PLPP3, CINP, FKBP5, AEBP1, COBL, IAH1, SFPQ, PLAC8, KIFC1, MAP3K6, SH2B2, TREX1, AP4M1, MYCBP2, INTS11, CCDC74A, EGFLAM, OGG1, DPY19L1, POLE4, NELFB, PHLDA3, MCM10, HP1BP3, RFTN1,
JAZF1, HMGB2, SUOX, PREX1, PPP1R14B, MTFMT, PHLDA2, GEMIN4, MAP4K2, SSH2, ANXA1, VAMP8, SHISA4, PBX3, SH3BP1, SYT12, CEBPZOS, ZDHHC3, MED21, CCHCR1, INF2, PBX1, KLC3, ZKSCAN2, RNF144A,
STX1A, TLCD4, ACADS, ARHGEF11, BLVRA, PRKD3, CDK1, SEMA3C, THOP1, MFNG, PLCB2, CDC42, LIMS1, HAUS8, HADH, SAMD4A, PTCD3, CD40, NUDT14, ARL4D, SYTL3, PAXX, CAMK1D, LRRN2, SNX6,
INPP5F, USP5, ENG, CAMK2N2, SNTB2, TSPAN9, ALPP, CRABP2, PDAP1, MUC3B, FST, AKT1, RASGRP2, RBP4, BRD7, TTC39C, MYO3A, RGMA, STIMATE, MMP14, DHX9, LSM14B, CIC, SLC12A4, TUBD1,
SLC25A11, TAF6, SWAP70, STIL, SRR, TOX2, NTPCR, BPTF, ITGB1BP1, KCNIP3, CASP6, CIAPIN1, TMOD3, ASPHD2, SLC26A6, PPT1, KCNQ3, JMJD7-PLA2G4B, B4GAT1, SPPL2A, FAM81A, RHBDD2, PTGFRN, HIF1A, ZNF385A,
EHD2, PLXNA3, YBX1, HMX2, MRTFA, BLOC1S1, KIRREL1, SMARCD1, CZIB, ASAP3, ZNF74, TANK, MPHOSPH9, SEC22C, ZXDB, NCF2, EPN2, ALPL, PTPN9, NUDT16L1, RTN4RL2, CDKN2C, PRDX3, B4GALT2, TRIM45,
FOXP4, TMEM9, FCGRT, KLHL17, FPGS, SLC22A17, CX3CL1, DIPK1A, PDGFA, ERCC2, NSG1, FNBP1, CDPF1, PPIF, CENPI, PHLDB2, PEA15, CRTAC1, HDAC3, RHOA, WWP2, SGSM2, NAGS, DDX6, RRP7A,
PARP9, ADGRA3, KAT5, IFI27L2, ALKBH4, ARLN, CORO1C, TMPO, CLN6, DKK3, CHTF18, SNX7, FGFR4, DGCR6L, TRERF1, KIF11, LGI2, FEZ2, RAD21, C5orf24, FERMT2, ADAMTS15, HUS1, NME1, ANKRD52,
RGS19, PYROXD2, STK39, RCCD1, FANCE, MCU, FAM149B1, FBXO9, SLC30A3, MAPK1IP1L, DGAT2, CERK, CHKB, SLC45A3, PIK3IP1, DZIP1, MMP16, SNRPA, TRO, TBL1XR1, LRRC3, TRABD2B, PDGFB, MYD88, ZNF106,
ACTR2, EFEMP2, HEG1, ATIC, COL9A2, MTCH1, PPP4R1, TLE2, RBMS2, RSPO4, TMEM238, GCFC2, CDK14, NSDHL, ZNF488, IFITM3, DNAJB2, RTL8B, LRRC45, ARPIN-AP3S2, ORAI1, STIP1, EXO5, MTURN, AXIN2,
FEN1, EFR3B, ZBTB47, NDUFA3, JMJD8, SH3BGRL, PTGES3, CIRBP, GOLM1, RTF1, SNCG, TEP1, KIF22, DCTN2, ING5, NIT2, DFFA, MMD, LEPROT, HNRNPA1, ARHGAP31, SAV1, SYNJ2BP, MAPK8IP3, PPME1,
LOXL2, LAMC2, MGAT4B, PCYT2, HMGB1, TANGO6, SH3KBP1, HMGA2, DEPDC1, TSPAN10, DOK1, KANK1, ZNF618, DAZAP1, NAA38, RARG, GNAI2, MRPS26, CLIP3, MUC12, PKP2, NSD1, RXRA, ABCA13, ANKRD34A,
TLCD3B, FANCG, STRADA, NRXN2, POP5, KAT2A, NOTCH1, RHBDL3, MYOF, ETHE1, INPP5E, UCK1, NDC80, NLRC5, SVBP, EMP3, PRIM2, NUAK1, NUDT18, ACOT2, IDH2, TMCC2, PDE1C, ADAMTSL5, GPC2,
WIPF1, DNM1, FAM110A, OLFM2, RNF26, HNRNPK, NECAB3, PLD2, WNT4, HNRNPD, SMIM44, PRMT2IP, GGA2, TBC1D31, MED12, PMF1-BGLAP, DTX2, YIPF1, MAPKAP1, ZFP82, FAH, NECTIN1, SUMF2, COA1, PRKAR2B,
DLG5, IGSF8, MYO1E, CFH, NUTF2, NBPF1, REEP2, ECM1, RHPN2, SCRN1, DOCK6, RASA3, EML4, STARD5, CFAP58, CDHR3, CAMTA1, MAP3K4, SH3GLB2, AUTS2, LAMTOR2, TMEM51, RNF213, CGNL1, C2CD4C,
NIBAN2, USF2, VCL, DSCC1, CD276, MCRS1, DCAF15, NMU, LITAF, PKP3, SRSF7, RBM10, NEO1, SSTR2, VPS4A, HENMT1, MVB12B, ACTR3, RAB26, FIGN, FAM43B, NLRX1, LRFN1, ATXN7L3B, ETNK2,
ZNF775, KLHL13, DCHS2, PLCG1, DAND5, RABL6, KEAP1, PRKCA, CAPN5, RNASEH2A
